Gene list: CPC015 MCF7 24H-prothionamide-10.0
Species: Homo sapiens
Database: Enrichr library LINCS L1000 Chem Pert
Set type: genes differentially expressed after treatment with a drug or compound
Resource: https://clue.io/

Up-regulated or higher (41):
ACKR4, ADH5, ARHGEF7, ATP2B1, CA3, CA5BP1, CCDC177, CD4, CDKN2A, CEP135, CFLAR, CSF2, DDB2, DGCR6L, ELAVL2, ELOVL6, ENC1, ETV2, HEBP1, HTR5A, IL16, IL21R, JAG1, JMJD7, KAT7,
KHDRBS3, KIF5B, L1CAM, MSX1, NAXD, NOSIP, NR1H2, PLPBP, PRY, PSMA7, SH3BP5, STXBP1, UBQLN2, WSB1, ZKSCAN5, ZNF821

Down-regulated or lower (18):
CRYGC, TFDP1, CDK10, KXD1, DAXX, ECEL1, C3, FEZ2, OXCT1, RFC2, KPLCE, ZNF451, CCDC33, BMAL1, CADM4, DOCK6, NOP14-AS1, ETF1
